# MAPKAPK3 knockdown 96h PC3

Organism: Homo sapiens
Source: Enrichr library L1000 Kinase and GPCR Perturbations
Set type: genes differentially expressed after knockdown, knockout, mutation or overexpression of the named gene
Resource: https://clue.io/

Up-regulated or higher (300):
REM1, GRID2, A4GNT, NPVF, PMFBP1, GCKR, DLG4, FOXB1, DNAJC4, GRIK3, NXPH4, NCR2, SOX1, AFF2, FN3K, AGAP2, MYO3A, ZNF44, MTMR3, EPHA5, KRT35, ACR, GFM1, IGH, UBXN1,
TEX13A, GSTCD, LATS1, MAPRE3, FLJ20712, GAB1, SSX3, GPATCH2L, NR2E3, PCDHB8, RNF17, TRAF2, OGFOD2, IQSEC3, LOC220077, SOX2, SLC22A17, PDE6H, N4BP2L2-IT2, OR11A1, BET1L, KIAA1614, PITPNM3, PDC, PDIA2,
PRO2012, FBXW10B, GRIN1, CCDC33, CHRD, DISC1, MINK1, KCNJ10, KCNA10, CHD5, PFKFB4, ASIC4, SLCO5A1, ZNF3, TNK2, MC3R, DVL2, LINC01587, MUC3A, TLR4, IFNW1, H2BC17, DTX3, LCOR, CACNG5,
MPPED1, RPS20, CCDC144A, FLJ11710, NYX, CRHR2, MIP, NDUFS1, HAO1, DUSP21, NCOR2, TSHZ2, ZNF780B, VPS50, NSUN7, FRMPD4, DSCR4, CELF3, NR5A1, GUCA1B, TTC21B, PPFIA3, CIB2, FSCN2, MIA2,
NDOR1, SIGLEC8, IL22, SSUH2, SEPTIN4, LINC02249, TIMP1, OR10J1, TMEM120B, OPRD1, PSTPIP1, AGTR2, KLRA1P, ZNF440, GAD2, GALNT8, PGP, H2AC18, H4C1, MGAT3, KNL1, LHCGR, CACNG2, HOXB8, SLC24A2,
CRYGB, NAG18, MAML3, NCR1, MMP26, PUF60, PDE1B, H2AC4, BRSK2, DIAPH2-AS1, LDB1, VENTX, ZNF287, GNG13, WSCD2, RNF122, SCN4A, DRP2, STOML1, HNF4G, PHF2, TP73, CHRNA6, BIN3-IT1, USP29,
POLG, MRPL41, NR2F6, MGC2889, BMP10, ZNF212, FETUB, CRCP, PTPN2, CCDC87, SPATA6L, VWA7, PLEKHH3, QTMAN, LOC100131532, ADCY2, SGSM2, B3GAT3, AKT2, LOC100127886, GJA3, PMCHL1, ASB4, TXNRD1, OMP,
ADGRV1, MSR1, ADAM30, MAP3K13, IFNA1, ATXN2L, NPY4R, B3GALT5, EXTL1, TAS2R14, CAMK1G, RAB11B, TAS2R13, MYO16, GABARAPL3, GRIP1, PITX3, KIF26B, KIAA0509, PDGFB, TMEM59L, HLA-DRB4, MAP2K7, CDH9, HCN4,
SCAMP5, FFAR3, ZNF80, OR2F2, TSKS, CACNA1G, CRYBB2P1, SLC2A4, MYO7B, KLF17P1, S1PR5, PAX3, DNM1, CACNA1C, SCAPER, OR3A3, CSNK1E, GUCY2F, H4C7, PDE6A, PCDHGA10, CERK, SPICE1, PDX1, GOLGA8G,
NEUROG3, GPR68, CRHR1, DLGAP1, NAALADL1, GJA9, CGGBP1, C14ORF56, MPIG6B, CEBPD, BSN, TRMT44, TCP10L, GNAT1, CRYBA1, KRTAP2-4, LRP2BP, DLGAP2, AGFG2, ADAMTS20, RAX, NR6A1, AIPL1, LTK, KCNJ6,
GSK3A, SAA3P, RIMS2, TMOD2, H4C4, SNTB2, MAPK8IP3, NPFF, TAF1, LAP3, BAZ2A, EPB41L5, EPO, GCNT4, ATXN8OS, STUB1, TERT, SRGAP3, TAAR2, LGALS13, TBR1, RIMS1, MAGI2, PRKG1, PYHIN1,
RFX1, SSTR3, CALCR, MYBPH, GPR31, CARD14, ZNF324, SLC6A20, GNAT2, ELOA2, PURG, CIITA, KCNK13, COLEC10, ZC3H7B, MAPK4, CORO2A, OR7A17, TBC1D2B, TNPO2, EMX1, THPO, LOC100130354, CCDC134, ACAP1

Down-regulated or lower (300):
ACSBG2, ACTG1, ACTL7B, ADAM18, ADAM2, ADAM20, ADCY1, ADCYAP1R1, AKR7A2, AMELY, ANKRD26, ANKRD40, ANKS1B, AOC4P, APC, ARR3, ASB7, ASIC1, ASMTL-AS1, ASPHD1, AURKC, AVPR2, BCL2L10, BLTP3B, BLZF1,
BORCS8, BPY2, BRD7P3, BTG4, BTN2A3P, BTNL2, C11orf16, C5AR2, CABP5, CASP2, CASR, CCDC70, CDK2, CDKL2, CEP85, CFAP70, CHRNE, CLOCK, CNGB3, CNTN2, CPNE3, CROCCP3, CRYBB2, CRYGC, CST8,
CTNNA3, CYP2A7P1, CYP3A43, DAG1, DCAKD, DCLK2, DELEC1, DGKE, DHDDS, DSTYK, EBF2, EFCAB6, EFR3B, ELAC1, ENOPH1, ENTPD6, ERC2-IT1, EXOG, EYA3, FAM224A, FBXO24, FOSL1, FOXD2, FOXE3, FOXN1,
FSHR, FSTL4, G6PC2, GDF5, GDNF, GEMIN7, GJD2, GLP1R, GLRA2, GNL3LP1, GNRH2, GOLGA6A, GON4L, GPR52, GRM8, GRN, GSN-AS1, GSTT4, H2BC15, HAUS5, HCRTR1, HEMK1, HEXA-AS1, HIF3A, HS3ST3B1,
HTR1A, HTR4, HTR5A, HTR7, HYDIN, ID2B, IFNA6, INSRR, INTS14, IRGC, IRS4, KCNA2, KCNA4, KCNC3, KCNH1, KCNJ14, KDM4D, KDM8, KIR2DL2, KIR2DS3, KIR2DS5, KIR3DX1, KLF12, KLHL20, KLHL35,
KLK15, KRT38, KRT76, LAMA1, LDHAL6B, LHX5, LILRA5, LINC00837, LLGL1, LOC100130741, LOC100131298, LOC100294145, LOC145678, LOC51145, LOC730227, LPAL2, LRP12, LRRC37BP1, LRRC75B, LRRN2, LZTS1, MADCAM1, MAGEC3, MAP3K9, MAPKAPK3,
MBD5, MBTPS2, MCF2, MGAT4C, MIER2, MKRN2, MTMR8, MYH6, MYLK3, MYT1, NECAB2, NFYA, NIN, NKX6-1, NPHP4, NPHS1, NPPA, NTN3, NUDT7, NUP214, OPRM1, OR10H1, OR12D2, OR1A1, OR1F2P,
OR2B2, OR2H2, OR52A1, OR7C1, OSM, PACC1, PAFAH2, PAPPA, PARD6B, PCDHA5, PCDHB1, PDE7B, PGGT1B, PHAF1, PHLPP2, PIGC, PIWIL1, PKNOX1, POLR2A, POM121, PPP4R2, PRAMEF11, PRDM4, PREX2, PRKAG2,
PRM1, PSMG1, PWP1, QPCTL, QRICH1, QSER1, RAD54L, RAD54L2, RADX, RASAL2, RBBP9, RBMY2FP, RBPJL, REXO4, RFX2, RFX3, RGSL1, RHO, RIF1, RNF126P1, RNF2, RNF6, RNFT1, RPL11, RPL13,
RPL21, RPL23AP53, RPL28, RPL37, RPL3L, RPS24, RPS27, RPS4X, RPS7, RPSA, RSPH6A, RUNX2, RUVBL1, S100A5, SCIN, SCNN1G, SCTR, SEMA4G, SHBG, SLC14A2, SLC68A1, SLIT3, SMAD6, SMC1A, SMG5,
SMIM2, SNX27, SOX30, SPACA1, SPATA31C2, ST8SIA2, STX17, TAF6L, TAS2R9, TBL1Y, TCP10L3, TFDP3, TLX1, TMEM238L, TPT1, TRAPPC3, TRIM46, TROAP, TUB, TUBGCP5, TXNRD3, UBC, UBR7, ULBP1, ULBP2,
UNC5C, USP32, USP49, VAMP4, WNT1, WNT8B, XYLB, ZFX, ZHX3, ZIC4, ZMYM6, ZNF142, ZNF197, ZNF200, ZNF235, ZNF280B, ZNF286A, ZNF324B, ZNF384, ZNF41, ZNF442, ZNF613, ZNF668, ZSCAN12, ZSCAN32
